# CPC006 A549 6H-BRD-K68548958-20.0

Organism: Homo sapiens
Source: Enrichr library LINCS L1000 Chem Pert
Set type: genes differentially expressed after treatment with a drug or compound
Resource: https://clue.io/

Up-regulated or higher (59):
CD44, SOS2, ATG13, DBP, HSPH1, ASRGL1, AOX1, FNBP1, ANXA2P1, EDA, RHOV, MNAT1, HSP90B1, HOMER2, KLHL26, IFT81, DICER1, CD80, SUV39H1, ADD3, ZNF93, RPL18, FOXC2, RNF167, STIMATE,
CYP2A7P1, DDB1, ZNF586, EDA2R, PRPSAP2, ARHGAP11A, POGLUT2, ZNHIT1, TAF1D, ZW10, NPRL3, NRF1, COL4A3, ZRSR2, PRPF18, CCHCR1, IGHM, PKLR, CNGB3, C5, WSB1, BSPRY, MPC2, GAPDH, PHGDH,
BAZ2A, RGS5, PTK2B, HCG4B, H3C11, MELK, TAX1BP1, ATP6V0A1, NREP

Down-regulated or lower (49):
ACO2, ADAM23, ADCY2, AHNAK, AMDHD2, ANGEL2, APOA1, ARID5B, ARMH3, ASB4, ASXL2, ATF4, B9D2, BAHD1, BNC2, CAPG, CAPZA2, CARMIL1, CASKIN2, CCHCR1, CCND3, CD3E, CHN2, CLDN7, CLN3,
CPNE6, CXCR3, DLG3, DSCR4, EGFR, GAD2, GTF2E2, HEBP1, HERC2P3, HHLA1, HOXA11, IDH2, IFT122, KEAP1, NOSIP, NPAS2, PPWD1, PRAF2, SKP1, SMNDC1, SPR, TMCO1, TSKU, UFM1
